# Hymecromone

Organism: Homo sapiens
Source: Enrichr library LINCS L1000 Chem Pert Consensus Sigs
Set type: genes differentially expressed after treatment with a drug or compound
Resource: https://maayanlab.cloud/sigcom-lincs/#/Download

Up-regulated or higher (244):
ABAT, ABCG2, ACTN1, AGT, AK4, AKAP7, ALDH1A2, ALDH6A1, ALDOB, ALOX5AP, ANXA1, ANXA6, AOC1, APBB2, APOBEC3G, APOC2, APOM, AR, ARMCX6, ATOX1, ATP6V0E2, AZGP1, BBOX1, BCHE, BCL2A1,
BIN1, BPHL, BST2, C1QBP, C9, CAPN3, CAPN6, CAPZB, CARMIL1, CCDC88A, CCL4, CCNB1IP1, CCND2, CD200, CD86, CDC20, CDH2, CEACAM1, CENPE, CES1, CFHR4, CHD7, CHMP4A, CITED1, CKB,
CNPY3, COG2, COG5, COG7, CPS1, CRIP1, CSF2RB, CSRP2, CST3, CST7, CTSH, CTSW, CXCL10, CXCL11, CXCL13, CYBA, CYP2E1, CYP3A4, DCXR, DECR2, DHRS11, DLD, DMD, DNAJC7, DRC9,
DTNA, ECHDC2, EHHADH, EIF5A, EPHX1, ERBB4, ESR1, EYA2, FABP7, FAXDC2, FBP1, FBXO11, FERMT2, FLNA, FXYD1, G0S2, GATA6, GATM, GBP1, GNG7, GPD1L, GPM6A, GPM6B, GRB14, GREB1,
GRIA2, GSTA1, GSTT2, GZMB, HDDC2, HERC5, HMGB2, HNMT, HOMER2, ICOS, IDO1, IFI27, IFI44L, IFIT1, IFITM1, IFNG, IL1RN, IL2RG, IL33, INSM1, INTS6, ITGB3, KCNJ16, KIF20A, KIF5C,
KLK11, KYNU, LCP2, LEPR, LGALS1, LGALS2, LMNB1, LMO4, LRIG1, LTF, MAP2K5, MATN2, MDC1, MEF2C, MEIS2, MGP, MLPH, MMP12, MPPED2, MS4A3, MSX1, MYO5C, NCAM1, NDUFA3, NEFH,
NES, NKG7, NMB, NME4, NMU, NQO1, NRCAM, OARD1, OLFM4, ORC5, ORM1, PAH, PBX1, PDE4B, PDE8B, PDIA3, PEBP1, PFKP, PFN1, PHF11, PHLDA1, PIPOX, PLGRKT, PLOD2, PLP1,
PMP2, PMP22, PNMA1, PODXL, POLR2I, POLR2J, PPM1H, PRF1, PRMT1, PROM1, PRSS21, PSIP1, PSRC1, PTTG1, RASGRP1, RASSF4, RBM34, RBP1, RND1, RNF167, RPL26L1, RPL36, RPP40, RRBP1, RUBCNL,
RXYLT1, S100B, SEC14L2, SELE, SERPINB1, SERPINB6, SIGIRR, SIRAL2, SLC37A4, SLC39A4, SLC5A6, SLC6A14, SNAP25, SORD, SOX9, SPEN, SPOP, SRC, SSX2IP, STC2, STUB1, SULT1C2, SVIL, TARBP1, TCN1,
TFF1, TFF3, TGM2, TIE1, TKTL1, TMOD1, TNNT1, TOM1L1, TPM2, TRAPPC3, TTK, UBE2I, USP46, VEGFA, VNN1, WDR33, WWTR1, ZEB2, ZIC1

Down-regulated or lower (247):
ABCC5 ABHD3 ACSL1 ADARB1 ADAT1 ADGRG2 ADH1B ADIPOQ ADIRF AEBP1 AKR1C1 AKR1C2 AKR1C3 ALCAM ANKRD10 APOD AREG ARG2 ARHGEF40 ARID5B ARNT2 ASPN ASS1 BANP BASP1
BCAM BEX3 BICC1 BMP2 BTBD3 C2CD2 C3 CASP4 CCN2 CD163 CD209 CD36 CD44 CD55 CDH11 CEMIP CFH CLDN1 CLDND1 CLIC5 CNIH4 COL10A1 COL14A1 COMP CPVL
CREB1 CRYBG1 CSGALNACT1 CTDSPL CTSK CXADR CXCL14 CXCL2 CYCS CYFIP2 CYP1B1 CYP4B1 DAPK1 DCLK1 DDX21 DEGS1 DENND1B DHCR24 DHRS2 DNAJB2 DSG3 DUSP7 ELK3 ELL2 EMP1
EPS8 ETS2 EVI2A EXOSC4 F2RL1 FABP4 FADS1 FAM13A FAP FBLN1 FBLN2 FBN1 FBXW7 FEZ1 FNBP1 FRZB FZD6 GAREM1 GCH1 GJA1 GNAI1 GPC3 GPNMB GPRC5A GRB7
GREM1 GSPT2 HMGCS1 HOPX HOXC6 HOXD1 HSD17B2 HSPA13 HSPA8 ID1 ID2 IFNGR1 IFNGR2 IGFBP6 IL1R1 IL6 INHBA INHBB INPP5A IRS2 ITGBL1 ITM2C KLF6 KRT14 KRT17
KRT6A KRT6B LAMA2 LMO3 LOX LPAR1 LPCAT1 LPIN1 LPL LTBP1 LYPD3 MAST2 MFAP4 MFAP5 MGLL MMP19 MOXD1 MSANTD2 MX2 MYH11 MYLK MZB1 NCOA2 NDE1 NEDD9
NIT1 NOTCH1 NPTX2 NVL OLFML2B OSBPL10 OSBPL3 PAPSS2 PBX3 PDGFC PDGFD PDGFRL PEG10 PELI1 PERP PIEZO1 PIEZO2 PIK3CA PLEKHM1 PLIN1 PLS3 PLXNC1 POU2AF1 PPARG PRKD2
PRPF4 PRPS2 PTPN3 PXDN RAB11FIP2 REXO2 RGS16 RIPOR2 RTN4 RUNX3 S100A2 SC5D SDC1 SDC2 SEL1L SELENOP SEMA3C SERINC5 SERPINB5 SFRP4 SGCE SGK1 SIK1 SLC12A2 SLC20A1
SLC31A2 SLC38A1 SLC38A2 SLC39A8 SLCO3A1 SLIT2 SLIT3 SNAI2 SOCS2 SORL1 SOWAHC SPINK1 SPON2 SPRR1A SPRY1 SPTSSA STK10 SVEP1 SYBU TAX1BP1 TCEAL9 TENT4A TFAP2A TFRC THBS2
THY1 TLR4 TMBIM1 TMEM204 TMEM45A TMT1A TNFAIP6 TNFRSF1A TNK2 TPBG TPST1 TRIM14 TRIM29 TWIST1 UBE2B UBR7 VDR WDR13 WDTC1 WNK1 ZNF217 ZNF331
